# CPC006 MDST8 6H-bms-536924-11.1

Organism: Homo sapiens
Source: Enrichr library LINCS L1000 Chem Pert
Set type: genes differentially expressed after treatment with a drug or compound
Resource: https://clue.io/

Up-regulated or higher (62):
CNOT8 C11orf71 CAT AKT1 NPY HTT CACNA1I BEX4 HIF1A PCNA H2BC8 AVEN ANXA11 DNAJC9 KRAS CBLB RPAP1 KCNK7 BABAM2 CCDC25 ATP2B2 CDKN2D DICER1 RAB11FIP2 WASHC4
DPT JMJD7 ATP6V1D LMX1B RPL4 GDI2 CDC14A DSP IGFBP1 KDM4C HSPA13 TIPARP GJD2 GZMK ACO2 ETS1 ERG28 PDE4DIP PRCP KLHL20 KRT16 HMOX1 ERG PPIA TRAF5
ARG2 CCDC59 BNIP3 CHD3 CEP57 ELK4 ABR CPOX CUL9 MIF EIF1 BLTP1

Down-regulated or lower (99):
- H3C11 (H3 clustered histone 11)
- CACYBP (calcyclin binding protein)
- PPIL2 (peptidylprolyl isomerase like 2)
- MMP1 (matrix metallopeptidase 1)
- COX5A (cytochrome c oxidase subunit 5A)
- CPS1 (carbamoyl-phosphate synthase 1)
- ETS2 (ETS proto-oncogene 2, transcription factor)
- DSG2 (desmoglein 2)
- ZSCAN12 (zinc finger and SCAN domain containing 12)
- ZNHIT2 (zinc finger HIT-type containing 2)
- AKR1A1 (aldo-keto reductase family 1 member A1)
- PALLD (palladin, cytoskeletal associated protein)
- ARHGAP28 (Rho GTPase activating protein 28)
- CA4 (carbonic anhydrase 4)
- CHMP4A (charged multivesicular body protein 4A)
- CCR9 (C-C motif chemokine receptor 9)
- P2RY13 (purinergic receptor P2Y13)
- CACNG5 (calcium voltage-gated channel auxiliary subunit gamma 5)
- CA12 (carbonic anhydrase 12)
- PSMA7 (proteasome 20S subunit alpha 7)
- ZNF787 (zinc finger protein 787)
- IKBKE (inhibitor of nuclear factor kappa B kinase subunit epsilon)
- AOX1 (aldehyde oxidase 1)
- CR2 (complement C3d receptor 2)
- CLN8 (CLN8 transmembrane ER and ERGIC protein)
- CFAP45 (cilia and flagella associated protein 45)
- ZNHIT6 (zinc finger HIT-type containing 6)
- ZNF79 (zinc finger protein 79)
- ALPL (alkaline phosphatase, biomineralization associated)
- PNLIPRP1 (pancreatic lipase related protein 1)
- SERPINA6 (serpin family A member 6)
- CAPNS1 (calpain small subunit 1)
- DCTN1 (dynactin subunit 1)
- GYS1 (glycogen synthase 1)
- ABCC6 (ATP binding cassette subfamily C member 6)
- GTF3C2 (general transcription factor IIIC subunit 2)
- CLDN7 (claudin 7)
- LOC100505650
- ZNF783 (zinc finger protein 783)
- TFDP1 (transcription factor Dp-1)
- CPNE6 (copine 6)
- AHSA1 (activator of HSP90 ATPase activity 1)
- EPHA3 (EPH receptor A3)
- CYP17A1 (cytochrome P450 family 17 subfamily A member 1)
- UTP25 (UTP25 small subunit processome component)
- BRAP (BRCA1 associated protein)
- LAMB4 (laminin subunit beta 4)
- DECR1 (2,4-dienoyl-CoA reductase 1)
- ZPBP (zona pellucida binding protein)
- FAM149A (family with sequence similarity 149 member A)
- CPSF6 (cleavage and polyadenylation specific factor 6)
- AKIRIN2-AS1
- NAXD (NAD(P)HX dehydratase)
- AQP1 (aquaporin 1 (Colton blood group))
- HFE (homeostatic iron regulator)
- DRAM1 (DNA damage regulated autophagy modulator 1)
- APOOL (apolipoprotein O like)
- FMO2 (flavin containing dimethylaniline monoxygenase 2)
- ASMTL (acetylserotonin O-methyltransferase like)
- CTSE (cathepsin E)
- ELOVL6 (ELOVL fatty acid elongase 6)
- ZYX (zyxin)
- ATG12 (autophagy related 12)
- COPZ1 (coat protein complex I subunit zeta 1)
- MICALL1 (MICAL like 1)
- BATF (basic leucine zipper ATF-like transcription factor)
- ACAA2 (acetyl-CoA acyltransferase 2)
- FBXW10B (F-box and WD repeat domain containing 10B)
- AGL (amylo-alpha-1,6-glucosidase and 4-alpha-glucanotransferase)
- NOP14-AS1 (NOP14 antisense RNA 1)
- BAZ2A (bromodomain adjacent to zinc finger domain 2A)
- ATXN2L (ataxin 2 like)
- PLPP1 (phospholipid phosphatase 1)
- CD69 (CD69 molecule)
- OGFOD1 (2-oxoglutarate and iron dependent oxygenase domain containing 1)
- HOMER2 (homer scaffold protein 2)
- IRF1 (interferon regulatory factor 1)
- KCNS3 (potassium voltage-gated channel modifier subfamily S member 3)
- CFAP410 (cilia and flagella associated protein 410)
- KLHL27 (kelch like family member 27)
- MOG (myelin oligodendrocyte glycoprotein)
- FOXG1 (forkhead box G1)
- EFNA5 (ephrin A5)
- ZNHIT3 (zinc finger HIT-type containing 3)
- TATDN2 (TatD DNase domain containing 2)
- NOTCH1 (notch receptor 1)
- ASPH (aspartate beta-hydroxylase)
- HDAC6 (histone deacetylase 6)
- EMC8 (ER membrane protein complex subunit 8)
- CYP3A43 (cytochrome P450 family 3 subfamily A member 43)
- PMAIP1 (phorbol-12-myristate-13-acetate-induced protein 1)
- ARL4C (ARF like GTPase 4C)
- CLCNKB (chloride voltage-gated channel Kb)
- HNRNPH2 (heterogeneous nuclear ribonucleoprotein H2)
- KARS1 (lysyl-tRNA synthetase 1)
- LDOC1 (LDOC1 regulator of NFKB signaling)
- ABL1 (ABL proto-oncogene 1, non-receptor tyrosine kinase)
- EIF2B3 (eukaryotic translation initiation factor 2B subunit gamma)
- CAPRIN1 (cell cycle associated protein 1)
